Perturbed factor: RAD21 (DataSet_02_190)
Species: Homo sapiens
Database: KnockTF
Method: differential expression after knockdown or knockout of a transcription factor or cofactor; direction is not given

Most changed genes, in the source's order (500):
SCN1A, PLN, CAMK2A, SAG, CAPNS2, ABCC8, PPEF1, XAF1, TMEM132B, GAS2, SLC36A2, SEC16B, SPRR2A, PVRIG, SLC22A11, TLR7, TAGLN3, CMKLR1, ANKS1B, SDK1, HIF3A, TEX13A, TMCC3, TUBB1, DPPA4,
BCL2A1, ACOT1, SLC4A1, IL6, RAB37, TAS2R41, FGD3, CCT8L2, RUNX1T1, MS4A3, PFN2, COL10A1, OTOAP1, LILRA4, HTR4, MAB21L2, NOX5, FREM1, PPP2R2C, DOCK10, B3GNT3, CYP2C8, CALB2, CRHR1, KCNE4,
CDC42EP5, PTGIR, CRISP3, CTRB2, KCNN3, EPS8L3, HPR, CLEC10A, SIT1, AFF3, OR2A20P, DNAH2, KRT79, OR13H1, TAS2R60, REN, HPGDS, SYN2, C6orf132, COL3A1, MS4A2, ZNF114, ADAMTS16, ETS1, KRTAP5-8,
CAPN8, PLAAT2, HOXA3, SYT8, FAM177B, TNFSF12-TNFSF13, LDB3, GRM4, CLVS1, TNP2, IDO2, SIGLEC14, APLNR, LOC100129935, SERPINI1, EBF1, GBP4, NLRP7, ACHE, SLC35F3, CYP3A43, PDE9A, TRPM3, OLFML2B, TSHR,
LRRC19, SERPINE2, TXNDC2, PCDHA6, OMD, CTRC, SCNN1B, TMCO2, ABLIM1, ALDOB, SORL1, S1PR3, KRT77, MIR155HG, PLEKHB1, FAM107B, CRIP2, ANGPTL1, GALNT17, PPARGC1A, DNAI7, TNS4, CELA1, CHRM3, HTR1D,
SRPX2, CNGA4, FABP5P3, HJV, H2BC14, CRISPLD1, ACY3, CBY2, OLFML1, SLC26A8, KCNIP3, GLRA1, IGFBP3, DPYSL5, CA7, S1PR1, CASP14, CES4A, CMTM7, VNN2, CR2, DAB2IP, CFAP276, KIT, H1-1,
ATP9A, PLVAP, RIMBP2, FFAR2, LOC63930, GSTM5, GBP1, HCRTR1, TMPRSS11D, CYP4Z1, ZNF470, LOC645434, IL13RA2, KNDC1, PRDM1, SOX5, DUOXA2, NPAS3, PSG9, ST3GAL6, FASLG, TGFBI, TRIM55, CCDC110, GPC6,
LAMA2, AMZ1, KRT27, IL40, PRDM16, LAIR1, DNAI2, FAM180A, VGF, GP6, FRY, MDGA1, APOBEC3H, SH2D1A, CALB1, RAD21, FBLN5, B3GNT7, SPNS3, ANTXRL, AGRP, CYP4A22, VGLL3, IL7, OLFM3,
FGF23, TEK, CRISP2, LRFN5, PKNOX2, C1QTNF4, PSORS1C2, PAPPA, NRP1, DEPP1, MLC1, MSMP, SULF2, CCL2, CDO1, IGF2, GFPT2, FEV, PDCL2, GATA3, IGSF22, LIPE, FCGR3A, LIPH, STYK1,
S1PR4, PPARG, SULF1, OXER1, ZNF610, MAP6, GPR82, FBXL7, ATP2B3, FOLR3, NRP2, NCAN, WNT10A, MMP13, BEX3, CFAP77, ABCC6P1, TGM3, PLCH2, ARMCX4, RASSF2, STAC2, SLC39A12, C5orf47, CPNE4,
CFAP161, PDGFRB, AQP3, ACSM2B, IL7R, UBASH3A, TMC1, SNORA71B, TMEM31, HLA-DPA1, FGF6, AQP8, FMN2, KEL, LRRC26, MAP1LC3C, DMRTB1, WFDC3, PRSS22, PTPRZ1, BMP10, SLC4A3, NBEA, DEFB124, SPINK1,
CACNA1B, SHANK1, CSF2, TDRD9, CFAP144, LRRC32, SLC25A27, CLEC4C, LOC100128239, POU4F3, SCN4B, SOX8, TGFB2, ZNF423, NR4A3, PMEPA1, IL1RN, GJA1, PTPRO, DNAH7, ZNF793, PCDHGA1, ANKFN1, LRFN3, IGFBP2,
OGN, PGM5, BCL6, STAG1, KRTAP5-1, OPRD1, MAP1A, CADM2, NINL, SCAMP5, H3C1, DSP, CALD1, PLEKHA7, AQP7, SLC17A3, ERC2, ASB5, CHRD, RNU11, CTRB1, LYZL6, SH3RF2, ATP1A2, TDRD10,
KLF8, GNAT2, PLPP4, B3GAT1, KIAA1671, FRMD5, ZNF804A, HSPB7, CD36, DRD2, LTC4S, INMT, MAGEA5P, KRT73, LOC389332, SIRPB2, TNFSF13B, CIMAP1C, PRSS1, H2BC1, ABCG2, ABCA9, PPM1E, EBI3, SOD3,
ABCC11, NKAIN4, IP6K3, CFAP100, ELN, BARHL1, EDDM3A, KCNJ12, C2orf80, LCN8, GAS7, ANO2, PGM1, ENTREP2, TTLL9, EGFR, ASB11, H3-4, CYP8B1, RAET1G, GPLD1, STRA6, PPP1R1B, RHCE, ZNF527,
NAALADL2, MYH15, SCN9A, HBE1, CLCNKA, SNORA9, CHGB, UNC5A, AMPD1, TBX2, OCM, C4BPA, VTCN1, FGF7, ILDR1, MAL2, DPPA2, LRP1B, SPEM1, CYP4X1, UGT1A9, MYBPC2, ARSL, KCND3, SH3RF3,
BDNF, NSUN7, GAS1, TMPRSS2, SOX21, UACA, ARHGEF15, ZNF492, ETV1, IQUB, LGALS13, LINC02716, CTSE, RHBDL3, GPR155, ARMC3, SEMA3F, IRAG1, S100A9, PCOLCE2, DNAJC22, VLDLR, PLEKHG3, GRAMD2A, ZSCAN4,
LRRN4, LENEP, LY6G6F, ALLC, PGLYRP4, FAM106A, ENTPD8, FCGR3B, TRHR, NPY6RP, CA1, LRP1, DYSF, FOXD1, SLC4A9, PROM2, EYA2, TCL1B, GLS2, KLHL30, LEFTY2, SDC2, ABI3BP, EPB42, NR3C2,
CLMN, DPF3, TPSD1, ITIH3, CDKL4, SDK2, NKAIN1, CARD6, SLC5A12, DLK1, SELENOV, RAP1GAP2, KLHDC8A, PALM2AKAP2, ANKRD44, LCN6, LOC338963, DNAI4, HECW2, SNCG, COX6B2, RHD, SEMA5B, ADORA3, GRP,
USH1C, GLI3, RIPOR2, IL36R, CYP1B1, MDGA2, GATA6, KIRREL3, CIMAP2, CAPN13, OR1K1, SH2D4B, FCER1A, ZNF829, ACTL7A, GAS2L2, CEACAM20, PRG4, KIAA1755, CCDC27, ABCG4, GRM7, GSTA2, PADI6, F3
